Organism: Homo sapiens
Source: Harmonizome dataset LINCS L1000 CMAP Signatures of Differentially Expressed Genes for Small Molecules
Set type: small molecule perturbation
Association: gene-small molecule associations by differential expression of gene following small molecule perturbation
Measurement: gene expression by L1000 assay

Increased expression (43):
- CFB (complement factor B)
- AZGP1 (alpha-2-glycoprotein 1, zinc-binding)
- CEMIP (cell migration inducing hyaluronidase 1)
- VTCN1 (V-set domain containing T cell activation inhibitor 1)
- MS4A3 (membrane spanning 4-domains A3)
- S100A8 (S100 calcium binding protein A8)
- ELANE (elastase, neutrophil expressed)
- SERPINA1 (serpin family A member 1)
- COL10A1 (collagen type X alpha 1 chain)
- CHAC1 (ChaC glutathione specific gamma-glutamylcyclotransferase 1)
- PLCB4 (phospholipase C beta 4)
- SCGB2A1 (secretoglobin family 2A member 1)
- CHI3L1 (chitinase 3 like 1)
- MSMB (microseminoprotein beta)
- SORBS2 (sorbin and SH3 domain containing 2)
- SRGN (serglycin)
- MSLN (mesothelin)
- SFRP4 (secreted frizzled related protein 4)
- CRISP3 (cysteine rich secretory protein 3)
- 1060P11.3
- SLC30A1 (solute carrier family 30 member 1)
- PTPRE (protein tyrosine phosphatase receptor type E)
- SCGB1D2 (secretoglobin family 1D member 2)
- SIRPA (signal regulatory protein alpha)
- SLC2A3 (solute carrier family 2 member 3)
- FHOD3 (formin homology 2 domain containing 3)
- DKK3 (dickkopf Wnt signaling pathway inhibitor 3)
- ASNS (asparagine synthetase (glutamine-hydrolyzing))
- H1-0 (H1.0 linker histone)
- SGK1 (serum/glucocorticoid regulated kinase 1)
- P3H2 (prolyl 3-hydroxylase 2)
- WT1 (WT1 transcription factor)
- MYB (MYB proto-oncogene, transcription factor)
- BID (BH3 interacting domain death agonist)
- CELSR1 (cadherin EGF LAG seven-pass G-type receptor 1)
- AMIGO2 (adhesion molecule with Ig like domain 2)
- BCL11A (BCL11 transcription factor A)
- TRIB3 (tribbles pseudokinase 3)
- CPA3 (carboxypeptidase A3)
- ARNT2 (aryl hydrocarbon receptor nuclear translocator 2)
- KRT18 (keratin 18)
- SEMA3C (semaphorin 3C)
- SDC1 (syndecan 1)

Decreased expression (46):
AKAP12, ANXA3, ARHGEF6, BAG2, BCLAF1, C1QB, CD163, CRK, CRYAB, CXCL8, DHRS7, ERAP2, F2R, FABP5, FERMT2, FKBP5, GPX3, GSTA4, HLTF, IFI44L, IL13RA2, IL33R, IQGAP1, ISG15, KRT10,
MAFB, MARCKS, MGP, MSRB2, NFIB, PALLD, PDK4, PEBP1, PLTP, PNMA1, POLG2, PSIP1, RDX, SELENOP, SPARCL1, SPATS2L, TCIM, TENT5A, TFPI, TJP2, TMEM47

Set: BRD-A11095214_-666_HA1E_6.0_h_10.0_um
